CRCGN016_MCF10A.WT.HP_24H:M21
Homo sapiens, Harmonizome dataset Carcinogenome Chemical Perturbation Carcinogenicity Signatures

ITE 11.41 um perturbation at 24 h in MCF10A.WT.HP (Carcinogenome)

Set type: small molecule perturbation
Association: gene-small molecule perturbation associations by differential expression of gene following small molecule perturbation
Measurement: gene expression by L1000 assay

Increased expression (10):
- GPER1 (G protein-coupled estrogen receptor 1)
- HBA1 (hemoglobin subunit alpha 1)
- CDKN1B (cyclin dependent kinase inhibitor 1B)
- ID2 (inhibitor of DNA binding 2)
- AGR2 (anterior gradient 2, protein disulphide isomerase family member)
- TIPARP (TCDD inducible poly(ADP-ribose) polymerase)
- EVL (Enah/Vasp-like)
- TSPYL5 (TSPY like 5)
- SOCS3 (suppressor of cytokine signaling 3)
- IL1B (interleukin 1 beta)

Decreased expression (27):
PCNA, HMG20B, SLC35F2, HACD3, IDH3B, G3BP1, RXYLT1, CDS2, CRNKL1, ZDHHC6, ATRN, GNAS, PANK2, TMEM230, GDF15, GRWD1, HAT1, ZNF638, NAA11, BASP1, DDRGK1, MSN, SLC23A1, MKKS, SNRPB,
RPS27L, EIF3L
